# Markers Of Superior Colliculus In Mesencephalon PMID22996553

Organism: Homo sapiens
Source: Enrichr library HDSigDB Human 2021
Set type: gene signatures collected for Huntington's disease research
Resource: https://www.hdinhd.org/

Genes (21):
ADRA2A, BARHL1, BARHL2, BMPER, CHRM2, GALNT14, KCNAB3, LEF1, LHX9, MAB21L1, MAB21L2, MEIS2, NEXN, PDZRN3, PLSCR5, POU4F1, SHOX2, SLN, SP5, TFAP2B, TFAP2D

Study: PMID:22996553
